PSIP1 (DataSet_02_158)
Homo sapiens, KnockTF

Method: differential expression after knockdown or knockout of a transcription factor or cofactor; direction is not given

Most changed genes, in the source's order (500):
C1orf21, CHRFAM7A, CMTM7, TTC39C, RASSF8, PIK3R5, KIRREL2, SH3BP4, ABCC13, SYCP3, SLC22A17, MFAP3L, PDE4D, CNFN, MYO10, LIF, PALLD, TSHZ2, CACNA1H, KANK3, PDZD7, ARG1, ZNF793, LCN15, TMC4,
VCAN, IGSF9B, CYP4F3, ITGAL, GREB1, CD79B, SLC25A34, EGR2, ABLIM1, TBC1D16, WFS1, HPCA, DNAH10, PHEX, ARTN, OTOP2, SLC38A3, TMEM132B, NBEA, CNTNAP2, OR2T8, GATA3, ARHGEF5, KLF12, GOLM1,
CD7, TAS2R3, SIRPB1, PROX1, ATP8A1, CACNA2D4, PRSS12, HAP1, CACNB4, PLA2G2C, FCGBP, NECTIN1, TM4SF1, GPC1, MGC16275, CRYBG1, SYNE1, N4BP2L1, GNAL, TMPRSS11B, DOC2A, ACSM2B, RASGRF2, PLEKHG3, COL9A3,
SDK1, PLEKHG5, PRTG, ITGA6, FARP1, LGI2, MYOZ3, BACE2, TEX13A, TG, VIPR1, DPYS, KLHDC8A, ZNF781, IQCF3, FAM131C, MYLK, KCTD17, SLC6A4, PDE1C, PTPRN2, ATL1, GPX3, SRCIN1, NDRG4,
SDK2, TSHZ3, DKFZp434J0226, CDHR2, CHRNE, ABCC6P1, DOCK10, ICOSLG, MGAT4A, SGCG, TMEM63C, CTSE, FMN1, RNASE4, CGB1, KLF7, HES2, ATP10D, CNTN5, RPPH1, PRDM16, GDF1, DRD2, ITIH3, ZFP28,
COL6A1, LOC728752, LRRTM2, HOMER2, PPP2R2C, ADA2, RASAL1, C20orf144, MAGED4, FHIP1A, NKX3-1, SRPK3, KIAA1671, S1PR3, LSP1, TWIST1, DISC1, IL12A, CAMK1D, RUNX3, SCRT1, RIN1, FBLIM1, SPTBN5, SOX13,
PKIA, MAB21L4, SBK1, COLQ, ZNF382, USHBP1, FAM151B, RTN4RL1, LMCD1, BIRC7, ITGB2, NKD2, ZNF286B, PLPP5, IL2RB, ADAMTS17, KCNJ16, EVPL, RANBP17, ENTPD2, ITGAX, ARHGEF16, SHANK1, GALNT3, STBD1,
NXN, PCYT1B, CFAP299, RASL10A, JPH3, ECHDC2, FEV, KRTCAP3, TRAF3IP3, ARAP2, RASGRF1, COL5A1, BRDT, APP, CADM3, SH2D5, HBB, ALPL, C2CD4C, PKHD1L1, ATP1A3, ABCG2, VASH2, HES7, ATP8A2,
EGR1, CACNA2D2, COL16A1, TMEM232, TJP3, CAMK2N1, SLC4A9, PPP4R4, PRKCG, GNAI1, SLAIN1, SH3RF1, FGF18, NFASC, AMN, DNAAF8, SCN3B, NPR1, NKPD1, ERC2, JAKMIP3, KLK8, DENND1C, AP1M2, SMARCD3,
SRRM3, RAB15, CARMIL1, TMEM88, GASK1A, PCBP3, VLDLR, ENC1, ENAH, LFNG, SELENOV, SLC4A11, COX6B2, HDAC9, CADPS2, PLA2G4A, SIGLEC9, REPS2, HOXC13, CLCNKA, CKAP4, LRRC32, ZNF709, ROBO3, ATP1A2,
EPS8, ABHD1, JAZF1, CIMIP2C, ARL4D, HPCAL4, RBMS1, DUSP6, CD101, WDR88, COBL, ARC, CXCL16, ZNF556, TGFB2, TMEM105, ZFP57, BRSK2, PLSCR4, CREB3L3, ARHGAP10, TXK, SUSD2, TSNAXIP1, PMFBP1,
ZFP37, NKD1, PTGES, CACNA1B, PRKAA2, SYNPO, MCTP1, ADRA2C, ANKS1B, FAM106A, GIMAP1, RTL1, TMEM92, ADAMTS10, ACOT11, TPBG, TMEM51, ZG16B, ZFP91-CNTF, COL1A1, NKAIN1, CYP2S1, LAG3, PSIP1, SHISA7,
HLA-B, CCL2, TAC1, IL6R, LOXL1, MORC4, GPR153, NPW, UNC13A, PGF, PIK3C2B, TPH2, APOC1P1, APBB2, CYTH4, KRT17, EPHA2, TTC22, IL4I1, VRTN, CABLES1, UNC5B, ADCY4, SGK2, ABCG4,
PAM, C9orf43, SLC5A5, AADAT, RAB33A, ACTG2, NLRC5, CD300A, FGD1, CGB2, CLDND2, TRPV3, SAMD9L, SEMA3G, MAMLD1, GABRG2, MSI1, HSPB8, EXTL1, NPY1R, DNAH12, ARL4C, DISP3, C17orf107, TRNP1,
PYROXD2, NUAK2, MYT1, NXPH4, CRISP3, CNGA1, HIC1, RNF125, PABPN1L, SCAMP5, TMEM59L, PRKD1, RTN4RL2, SLC4A3, C8G, MAPK8IP2, HPGDS, SLC16A4, FAM53A, CAPNS2, SHISA4, ALOX5, SLC16A10, ALCAM, KRT13,
LRP4, BCAM, CELF4, LAMA4, CEBPA, SYT13, ABCC2, CDH15, KCP, PRKCE, FOSB, GRIN3B, SERPING1, NIBAN3, SAMD11, SLCO3A1, TP53I11, POF1B, GNGT1, DUSP15, PAEP, IL21R, CSF1R, FSD1, DTX4,
ARHGEF26, ZNF568, TMPRSS5, LIAT1, REN, CDK18, MFNG, NRXN2, SIGLEC12, SCN5A, TPST1, PROCR, GNAT2, ARL17B, GNA15, RAPGEF4, MACROH2A2, KLF8, CLEC4M, CCN6, TRERF1, TRPM1, BMPR1B, CACNG8, PADI3,
HMCN1, GPC3, SLC5A12, CRIM1, BMP6, DISP1, SLC24A2, DZIP1L, NPHS1, ZNF503, PKHD1, HEG1, ADCY6, TTC9B, UNC5C, LRRC10B, PAPOLB, LST1, LRRC25, FIBCD1, UCP3, CD44, FOXD1, MPZL2, SLC30A3,
PDK2, JAK3, CTSW, ABCC11, ITGA3, TEKT5, IRF7, ZNF541, CD274, IL7R, KLRK1, ANTXR1, PTPRU, MGAT5B, SLC2A10, PRRT2, COL6A2, SLC22A15, ANG, GRIK5, SIRPA, PTGR1, CES1, SPAG17, FGD3,
TRPV6, FGF21, ACRBP, GJC1, TMEM132A, MSR1, CDHR1, ZNF385D, MAML3, S1PR5, CARMIL2, ATP2B3, IL33R, PRAM1, HEY2, PCDHGA11, PRAG1, KLK2, CORO1A, CUEDC1, SPDYA, DUSP8, ANGPTL4, MIR9-1HG, CFP
